Gene list: LJP006 HME1 24H-OSI-027-1.11
Species: Homo sapiens
Database: Enrichr library LINCS L1000 Chem Pert
Set type: genes differentially expressed after treatment with a drug or compound
Resource: https://clue.io/

Up-regulated or higher (124):
IL1B, SQSTM1, RNASET2, PLAU, GCNT3, DNAJB2, RIOK3, AKAP12, CFD, HBP1, IGF1R, WDR13, LAMA3, RPL36, RAP1GAP2, ST6GALNAC2, SOD2, GOLGA8A, REG1A, OPTN, RNMT, LAMC2, CXCL8, LOC100505650, TFPI2,
EIF3D, PTGER4, KLF2, LXN, GRN, CD24, SULT1C2, NPC1, EGFR, GSN, FGFR2, RPS6KA2, SPATA20, TGFB1I1, MXI1, ABCA1, ABCC3, TFPI, AHNAK, GALC, CXCL5, SLC67A1, DUSP1, F2RL1, NOP53,
IFITM1, CIRBP, PLEKHA5, ECHDC2, IDS, VAT1, LEPROT, SMPDL3A, SPON2, CD55, CD59, H2AC25, MAFF, PTK2B, FBLN1, MYH11, TPCN1, VPS13C, SNHG32, POLR1D, LRPPRC, ZNF277, HMGA2, ABCA5, PABPC4,
CD44, PPFIBP2, LMOD1, STAT5B, RND3, DUSP4, ATM, RGS10, DPP4, PROM1, LGALS3, TPP1, IGBP1, PAPSS2, VNN1, JAG1, FXYD2, EIF2D, SWAP70, CAMLG, CTSA, ADAM10, CST1, RSL24D1, MMP1,
ACAA2, ANXA4, EIF4B, MAF, ANK3, SERINC1, IGFBP7, SSPN, EIF3E, AMIGO2, FXR1, TM4SF4, TAGLN, LAMP2, LMBRD1, ITPR3, ACTG2, EIF3F, ADIRF, IGF2BP2, NRCAM, EIF3G, ABCA8, GPX4

Down-regulated or lower (118):
HMGCS1 RGS2 SUB1 MYCBP SPTSSA KIF14 CXCL9 TPX2 ATAD2 ENO1 KPNA2 PKIA KIF15 AQP3 GGH PTTG1 TMPO SLC7A5 NQO1 NDC80 HMGB1 POLE2 CENPA TOP2A AURKB
PLK1 TRIP13 BUB1 CDKN3 ZWINT KIF11 NEIL3 AUTS2 SLC16A3 DTL AURKA CBR3 ADI1 CEACAM5 CENPE CIT NCAPG FDFT1 ASF1B MAD2L1 NCAPG2 APBB2 SKP2 CCNA2 CDH1
RACGAP1 PPP1R3C TUBG1 DBF4 MAGED1 RAD23B KIF23 FEN1 LMNB1 KIF4A DLGAP5 INSIG1 PSME2 KIF20A SFTPA2 DNAJA1 BIRC5 HMMR SMC2 S100A14 MKI67 SPC25 DDIT4 DEPDC1 TACC3
CCNF CKS2 MELK SHCBP1 GBP1 LMO4 FOXM1 PLOD2 GINS2 CDC7 AKAP7 TIMELESS MSMO1 ITGAE CENPU ERG28 SPINK5 TSPAN13 PBK LAMP3 EZH2 CA12 CNN3 GTSE1 CDCA3
PARP2 RRM2 CDK1 CKAP2 YKT6 ASPM DHCR7 NET1 IDI1 NEK2 EMP2 NUSAP1 TK1 SQLE SCD PHGDH PSMD1 UBE2S
